nilutamide-3104
Homo sapiens, Harmonizome dataset CMAP Signatures of Differentially Expressed Genes for Small Molecules

Set type: small molecule perturbation
Association: gene-small molecule associations by differential expression of gene following small molecule perturbation
Measurement: gene expression by microarray

Increased expression (100):
ACP6 ACSM1 AFDN ARMC9 ARRB1 ATF5 ATF7IP ATG10 BAGE BGLAP BGN BHMT2 C8B CCDC85B CD59 CDR2L CEACAM3 CEACAM6 CELSR2 CEP41 CLCN7 CLTC CNGB3 CNNM1 CNNM4
CREBBP DDR1-DT DICER1 DLC1 DNAH17 EPHB4 EPS8L1 ERAP1 FAM76A FBXL7 FBXL8 FGF6 FST GAREM1 GULP1 HAB1 HEMK2 HIC2 HLA-DPA1 IL1R2 IQSEC2 ISG20L2 LDLR LIG3 LILRB3
LIMS2 LOC100131532 LTBP1 MAOA MAP4 MCM3AP MNMIP1 MTHFSD MYL4 NCAM1 NF2 OLIG2 PGAP3 PLA2G7 PPP2R2B PRKCH PSEN2 PTGER3 PURG RAB13 RASGRP3 RFX2 RGS5 RMND5B RUNDC3A
RUNX2 SAFB SEL1L SIK1 SLCO1A2 SLITRK5 SMPD2 SNPH SPDEF TAOK2 TAP2 THBS1 TMC7 TNN TONSL TRAF4 TRMT44 TYMP TYRO3 UPF3A USP53 VCX2 XYLB ZNF471 ZNF668

Decreased expression (99):
- INF2 (inverted formin 2)
- RAB11FIP5 (RAB11 family interacting protein 5)
- GALNT12 (polypeptide N-acetylgalactosaminyltransferase 12)
- GPRASP1 (G protein-coupled receptor associated sorting protein 1)
- MYO1E (myosin IE)
- ERN2 (endoplasmic reticulum to nucleus signaling 2)
- PLEKHF1 (pleckstrin homology and FYVE domain containing 1)
- GPR132 (G protein-coupled receptor 132)
- SCUBE3 (signal peptide, CUB domain and EGF like domain containing 3)
- H1-5 (H1.5 linker histone, cluster member)
- PAQR4 (progestin and adipoQ receptor family member 4)
- FAM13C (family with sequence similarity 13 member C)
- ERCC2 (ERCC excision repair 2, TFIIH core complex helicase subunit)
- GABRA4 (gamma-aminobutyric acid type A receptor subunit alpha4)
- CPNE1 (copine 1)
- NAG18
- PLOD2 (procollagen-lysine,2-oxoglutarate 5-dioxygenase 2)
- MAP3K7CL (MAP3K7 C-terminal like)
- CYRIA (CYFIP related Rac1 interactor A)
- GPR3 (G protein-coupled receptor 3)
- KIFC3 (kinesin family member C3)
- IGFBP2 (insulin like growth factor binding protein 2)
- STBD1 (starch binding domain 1)
- DVL1 (dishevelled segment polarity protein 1)
- PGP (phosphoglycolate phosphatase)
- PLA2G15 (phospholipase A2 group XV)
- GPR27 (G protein-coupled receptor 27)
- STX1A (syntaxin 1A)
- SPINK2 (serine peptidase inhibitor Kazal type 2)
- HCAR3 (hydroxycarboxylic acid receptor 3)
- HYAL3 (hyaluronidase 3)
- RAB17 (RAB17, member RAS oncogene family)
- ZNF280B (zinc finger protein 280B)
- DNAJC28 (DnaJ heat shock protein family (Hsp40) member C28)
- GNG7 (G protein subunit gamma 7)
- EDAR (ectodysplasin A receptor)
- ZNF34 (zinc finger protein 34)
- AGPAT3 (1-acylglycerol-3-phosphate O-acyltransferase 3)
- TSPAN32 (tetraspanin 32)
- CHML (CHM like Rab escort protein)
- CEP170B (centrosomal protein 170B)
- CEACAM4 (CEA cell adhesion molecule 4)
- CCDC85C (coiled-coil domain containing 85C)
- PLD3 (phospholipase D family member 3)
- LOC730101 (uncharacterized LOC730101)
- LYPLA2P1 (LYPLA2 pseudogene 1)
- TRAF1 (TNF receptor associated factor 1)
- BTF3P11 (basic transcription factor 3 pseudogene 11)
- DENND5B (DENN domain containing 5B)
- NUBP2 (NUBP iron-sulfur cluster assembly factor 2, cytosolic)
- ANXA2P3 (annexin A2 pseudogene 3)
- PPFIA4 (PPFI scaffold protein A4)
- ERMAP (erythroblast membrane associated protein (Scianna blood group))
- SPINT1 (serine peptidase inhibitor, Kunitz type 1)
- CHPF (chondroitin polymerizing factor)
- CPA2 (carboxypeptidase A2)
- KIF24 (kinesin family member 24)
- CDO1 (cysteine dioxygenase type 1)
- H2BC11 (H2B clustered histone 11)
- CPEB3 (cytoplasmic polyadenylation element binding protein 3)
- RTL8A (retrotransposon Gag like 8A)
- KRT8P12 (keratin 8 pseudogene 12)
- GPATCH2L (G-patch domain containing 2 like)
- DZANK1 (double zinc ribbon and ankyrin repeat domains 1)
- BANK1 (B cell scaffold protein with ankyrin repeats 1)
- USP5 (ubiquitin specific peptidase 5)
- H2AC18 (H2A clustered histone 18)
- KPTN (kaptin, actin binding protein)
- TUBG2 (tubulin gamma 2)
- ZNF32 (zinc finger protein 32)
- NINJ2 (ninjurin 2)
- CCDC9 (coiled-coil domain containing 9)
- MEFV (MEFV innate immunity regulator, pyrin)
- PDE12 (phosphodiesterase 12)
- NOL10 (nucleolar protein 10)
- HLA-DMB (major histocompatibility complex, class II, DM beta)
- PCYT2 (phosphate cytidylyltransferase 2, ethanolamine)
- ABCB4 (ATP binding cassette subfamily B member 4)
- COLQ (collagen like tail subunit of asymmetric acetylcholinesterase)
- IDI2-AS1 (IDI2 antisense RNA 1)
- NT5C (5', 3'-nucleotidase, cytosolic)
- SLC6A8 (solute carrier family 6 member 8)
- DHRS11 (dehydrogenase/reductase 11)
- FRS3 (fibroblast growth factor receptor substrate 3)
- THEM6 (thioesterase superfamily member 6)
- WDR62 (WD repeat domain 62)
- CBX4 (chromobox 4)
- CD34 (CD34 molecule)
- FLVCR2 (FLVCR choline and putative heme transporter 2)
- ERN1 (endoplasmic reticulum to nucleus signaling 1)
- DHRS9 (dehydrogenase/reductase 9)
- FKBP9 (FKBP prolyl isomerase 9)
- ZNHIT2 (zinc finger HIT-type containing 2)
- CEP97 (centrosomal protein 97)
- SLC3A1 (solute carrier family 3 member 1)
- INO80D (INO80 complex subunit D)
- PDE6C (phosphodiesterase 6C)
- CYP17A1 (cytochrome P450 family 17 subfamily A member 1)
- NIPAL2 (NIPA like domain containing 2)
